# Colchicine-1000 uM in DMSO-Rat-Primary rat hepatocytes-1d

Organism: Rattus norvegicus
Source: Enrichr library DrugMatrix
Set type: genes differentially expressed in rat or human cells and tissues after a compound
Resource: https://ntp.niehs.nih.gov/drugmatrix/

Up-regulated or higher (296):
Abcf1, Abhd17c, Abhd2, Acta1, Acta2, Adm, Alb, Ang, Ankrd13c, Anxa5, Ap2m1, Ap3m1, Arf4, Arfrp1, Arih1, Arl2bp, Arl8b, Atf3, Atg101, Atp1b3, Atp5f1d, Atp5pb, Atp6ap2, Atp6v0b, Atp6v1f,
Atp6v1h, Azgp1, Bag2, Bax, Bex3, Bri3, Btg2, Bzw1, C1qbp, Calm2, Canx, Carhsp1, Cav1, Cavin3, Ccdc17, Ccdc28a, Ccn2, Ccng1, Cdc42, Cdc50a, Cdr2, Cgn, Ciapin1, Cisd1, Clic4,
Clu, Cnn1, Cnn2, Cnn3, Coa5, Cog2, Col4a1, Commd8, Cops9, Cox5a, Cox7b, Cr1l, Creld2, Cryab, Cstb, Ctsd, Ctsl, Cuta, Cybc1, Cycs, Cyp51, Ddx39a, Ddx50, Degs1, Dennd5a,
Dio3, Dlat, Dot1l, Dpm2, Dsp, Dstn, Dusp2, Echdc2, Eif2s1, Eif2s2, Eif3g, Eif4e2, Eif4ebp1, Emc10, Emc3, Epcam, Esam, Fads3, Fam120a, Fam216a, Fam98a, Fbxl5, Fermt2, Fez2, Fhl2,
Fkbp1a, Flna, Fnbp4, Foxm1, Gadd45a, Gbe1, Glb1, Glmp, Gnb1, Gpm6a, Gpnmb, Grn, Gspt1, Gsta2, Gtpbp2, Hadhb, Hbs1l, Herpud1, Hprt1, Hspa5, Hspb8, Hypk, Ifrd1, Itih3, Itm2c,
Itpa, Junb, Kansl2, Kat2b, Kcna2, Kdelr2, Klc1, Pnp, Lamtor1, Laptm4b, Lars1, Lgals3, Lrrfip1, Lypla1, Lypla2, Man2c1, Manf, Map2k1, Mat2b, Mdh2, Mfge8, Mfn1, Mpc1, Mrfap1, Mrpl17,
Mrpl28, Mrps18b, Mtmr11, Myadm, Myh9, Ndrg1, Ndufb11, Ndufb8, Neu1, Nit1, Nme2, Nptn, Nr0b2, Nsmce1, Nupr1, Orai1, Oser1, Ostf1, P4ha2, P4hb, Papss2, Pawr, Pcbp4, Pdia3, Pdia4,
Pdlim1, Pecr, Pfdn1, Pgam1, Pgap6, Pgk1, Pigu, Plat, Plec, Plekhb2, Pmm2, Pmvk, Pole4, Polr1h, Polr2g, Ppa1, Ppif, Ppp1ca, Ppp2ca, Ppp2r1b, Prdx1, Prkar1a, Prph, Prps1, Psma2,
Psma6, Psmb2, Psmc1, Psmc5, Psmd2, Psme3, Ptpn11, Pttg1ip, Puf60, Rab11b, Rab11fip5, Rack1, Raly, Rbm8a, Rbpms2, Reep6, RGD1565157, Rheb, Rin2, Rmi1, Rnasek, Rnps1, Rpl10, Rpl29, Rps10,
Rps11, Rps5, Rps8, Rraga, Rrp7a, Rufy1, S100a10, Scp2, Sdf2l1, Sdhb, Sec11a, Sec11c, Serpina10, Sigmar1, Skic8, Slc19a1, Slc25a3, Slc31a2, Slc38a2, Slc3a2, Smad5, Sms, Snapin, Sncg, Sqor,
Ssr2, Stip1, Stk10, Sub1, Tagln, Tceal9, Tecpr1, Tes, Tgm2, Timcc, Tle5, Tmbim6, Tmed10, Tmed2, Tmem14c, Tmem43, Tmem50a, Tmem9b, Tnf, Tnfrsf12a, Tpm4, Tprg1l, Tpt1, Trak2, Trir,
Trpc4ap, Tsc22d1, Tspan12, Tspan31, Tuba1b, Txndc12, Ube2z, Ubr7, UGT1A6, Uso1, Vkorc1, Vps29, Wdr1, Wdr36, Xpo1, Xylb, Yipf5, Ypel3, Ywhag, Zfp36l1, Zwint

Down-regulated or lower (304):
Rpl12, Bag3, Tacr1, Psma4, Farsb, Ak3, Ldha, C3, Exd2, Wfdc2, Ube2j2, Nipsnap3a, Tcea3, Tmed9, Usp3, Hao2, Psmb7, Cxcl11, Eif3a, F10, Map3k12, Gstm1, Gsta3, Nek9, Tm4sf4, Med25,
Ppfibp1, Ugdh, Itih4, Cfl1, Cyp3a18, Mxd4, Cyp2c22, Dnpep, Baz1b, Furin, Rnaset2, Enpp1, Rnf10, Stard10, Ddx6, Adi1, Gamt, Pyroxd2, Slc38a4, Hmgn1, Cfi, Ccl2, Serpina3n, Hrg, HSD3B,
Khk, Cops4, Cdh17, Plbd2, Rab17, Tubb5, Sox4, Psmb3, Vmp1, RGD1563521, Bcap31, Srsf5, Mpp1, Slc39a4, Ugp2, Fads1, Nap1l4, Timm13, Lsr, Gypc, Eef1b2, Prkci, Rbis, Apoe, Grhpr,
Ahcy, Ube2l6, Acadl, Slc48a1, Nrep, Rps6, Hp, Slc40a1, Tmem205, Macrod1, Fam107b, Cpne3, Nf1, Rarres2, Pgrmc1, Ptpn21, C13h1orf115, Ywhah, Aldh16a1, Dcakd, RGD1564906, Ptprj, Glyatl2, Rbbp7, Urah,
Tmem222, Cxcl1, Nlgn2, Phb2, Pgap2, Serpina3c, Kmt5c, Pbld1, Rps19, Ephx1, C9, Pigr, Cyp2c6, Stx4, Acads, Mpnd, Tcp1, Cops6, Selenof, Rab11a, Baat, Rpsa, Timm8a1, Ndufa5, Esd,
Selenbp1, Pon1, Nfib, Psma5, Gstp1, Abcb6, Cp, Park7, Ube2e2, Acad8, Gstt3, Dis3l, Rbp1, Fkbp11, Arhgef7, Ldhd, Resf1, Psme1, Bsg, Enpp3, Lamp2, Selenow, Glod5, Ing4, Cd302,
Rida, Tagln2, Txn1, Palm2akap2, Ptgr1, Abcb11, Ugt2b15, Stap2, C4bpa, Psmc2, Lhpp, Wbp1l, A2m, Slc22a1, Cpb2, Npm1, Tmem128, F5, Plpp3, Lcn2, Pkp2, Tmem223, Rpl39, Mrpl16, Armc10,
Dusp3, Adtrp, Cidea, Mrpl53, Rpl10a, Irf7, Alcam, Hsd17b6, Mgst1, Gda, Apoa2, Adora3, Poglut1, Cyb5a, Ckap5, Acaa2, Mbd3, Sod2, Znrf1, Osgin1, Comt, Sert1, Anp32a, Hspe1, Ybx1,
Afg3l2, RGD1309362, Lamtor2, Pcbp1, Slc35e3, Cyp1a2, LOC100910973, Hmga2, Selenop, Sft2d2, Nfe2l2, Vegfa, Serping1, Mtdh, Orm1, Nsa2, Ctf1, Tst, Apoc1, C5h1orf174, Eif3h, Cxcl16, G0s2, Tmod3, Creg1,
Acadm, Babam2, Cxcl9, Cideb, Stmn1, Ndufb5, Gclc, Rhoc, Cyp2e1, Hnrnpm, Slc22a18, Klf6, Ldhal1, Lamp1, Asgr1, Slc4a4, Csde1, Rnase4, C4bpb, Sorbs2, Kdelr1, Spp2, Tubb4b, Nme1, Coq4,
Fth1, Glul, Psmb10, Rps3a, Hmgn3, Cxxc5, Rbm10, Tsen34, Fabp7, Srrm2, Macir, Ubl3, Akr7a3, Apoa1, Rpl23, Tmem256, Vdac2, Tafazzin, Tmem176a, Sdhd, Tpp1, Rpl32, Mgat3, Popdc2, Adh1c,
Havcr1, Pah, Sod1, Lrrc42, Lurap1l, Mif, Gc, LOC120101643, Rps20, Srm, Gclm, Bkgd, Ddx24, Akr1c14, Brox, Cnp, Rars2, Ppp3ca, Dus1l, Sult1a1, Fat1, Nqo1, Tbca, Tars1, Churc1,
Rps15, Psme2, Nudt21
